Gene set: Sildenafil_A-427
Species: Homo sapiens
Database: Harmonizome dataset Tahoe Therapeutics Tahoe 100M Perturbation Atlas
Description: Sildenafil perturbation in A-427 cell line (Tahoe Therapeutics)
Set type: drug perturbation
Association: gene-drug perturbation associations by differential expression of gene following drug perturbation
Measurement: gene expression by RNA-seq

Increased expression (100):
- TXNRD1 (thioredoxin reductase 1)
- SLC2A3 (solute carrier family 2 member 3)
- VIM (vimentin)
- HSP90AB1 (heat shock protein 90 alpha family class B member 1)
- HNRNPA2B1 (heterogeneous nuclear ribonucleoprotein A2/B1)
- PCDH7 (protocadherin 7)
- STARD4 (StAR related lipid transfer domain containing 4)
- SEMA3C (semaphorin 3C)
- CELF2 (CUGBP Elav-like family member 2)
- BIRC6 (baculoviral IAP repeat containing 6)
- ALDH1A1 (aldehyde dehydrogenase 1 family member A1)
- ERRFI1 (ERBB receptor feedback inhibitor 1)
- DPYD (dihydropyrimidine dehydrogenase)
- DCBLD2 (discoidin, CUB and LCCL domain containing 2)
- KDM3A (lysine demethylase 3A)
- MGAT4C (MGAT4 family member C)
- FXR1 (FMR1 autosomal homolog 1)
- HSP90B1 (heat shock protein 90 beta family member 1)
- NPM1 (nucleophosmin 1)
- AKT3 (AKT serine/threonine kinase 3)
- ITGB1 (integrin subunit beta 1)
- SEMA3A (semaphorin 3A)
- BIRC2 (baculoviral IAP repeat containing 2)
- RERE (arginine-glutamic acid dipeptide repeats)
- CHD1 (chromodomain helicase DNA binding protein 1)
- NDUFV2 (NADH:ubiquinone oxidoreductase core subunit V2)
- HSPD1 (heat shock protein family D (Hsp60) member 1)
- ASPH (aspartate beta-hydroxylase)
- MARCHF6 (membrane associated ring-CH-type finger 6)
- PDE4D (phosphodiesterase 4D)
- MATR3 (matrin 3)
- EGLN1 (egl-9 family hypoxia inducible factor 1)
- ECT2 (epithelial cell transforming 2)
- ZBTB20 (zinc finger and BTB domain containing 20)
- ERBB4 (erb-b2 receptor tyrosine kinase 4)
- LMO7 (LIM domain 7)
- PUM2 (pumilio RNA binding family member 2)
- CSNK1A1 (casein kinase 1 alpha 1)
- HNRNPU (heterogeneous nuclear ribonucleoprotein U)
- SMURF2 (SMAD specific E3 ubiquitin protein ligase 2)
- ATP11A (ATPase phospholipid transporting 11A)
- TEAD1 (TEA domain transcription factor 1)
- EEF1A1 (eukaryotic translation elongation factor 1 alpha 1)
- TENM3 (teneurin transmembrane protein 3)
- CCNL1 (cyclin L1)
- CUBN (cubilin)
- ADGRG6 (adhesion G protein-coupled receptor G6)
- CTNNA1 (catenin alpha 1)
- MED13L (mediator complex subunit 13L)
- PTPRZ1 (protein tyrosine phosphatase receptor type Z1)
- SLC38A2 (solute carrier family 38 member 2)
- RBM39 (RNA binding motif protein 39)
- USP34 (ubiquitin specific peptidase 34)
- CXADR (CXADR cell adhesion molecule)
- LUC7L3 (LUC7 like 3 pre-mRNA splicing factor)
- CRIM1 (cysteine rich transmembrane BMP regulator 1)
- CLDN1 (claudin 1)
- CDK6 (cyclin dependent kinase 6)
- FBXO11 (F-box protein 11)
- TM4SF1 (transmembrane 4 L six family member 1)
- MARCHF4 (membrane associated ring-CH-type finger 4)
- WDR43 (WD repeat domain 43)
- PPP2R2A (protein phosphatase 2 regulatory subunit Balpha)
- NEK7 (NIMA related kinase 7)
- ANKRD12 (ankyrin repeat domain 12)
- THOC1 (THO complex subunit 1)
- CLTC (clathrin heavy chain)
- GASK1B (golgi associated kinase 1B)
- XPO1 (exportin 1)
- PGK1 (phosphoglycerate kinase 1)
- NIPBL (NIPBL cohesin loading factor)
- SYT1 (synaptotagmin 1)
- KIF5B (kinesin family member 5B)
- TPM3 (tropomyosin 3)
- U2SURP (U2 snRNP associated SURP domain containing)
- GSK3B (glycogen synthase kinase 3 beta)
- DST (dystonin)
- ACTR2 (actin related protein 2)
- ARB2A (ARB2 cotranscriptional regulator A)
- RAB1A (RAB1A, member RAS oncogene family)
- CARD16 (caspase recruitment domain family member 16)
- MEMO1 (mediator of cell motility 1)
- PTGES3 (prostaglandin E synthase 3)
- CAMTA1 (calmodulin binding transcription activator 1)
- EIF4A2 (eukaryotic translation initiation factor 4A2)
- SLC38A1 (solute carrier family 38 member 1)
- TRA2B (transformer 2 beta homolog)
- EIF4G1 (eukaryotic translation initiation factor 4 gamma 1)
- ANXA1 (annexin A1)
- PDK4 (pyruvate dehydrogenase kinase 4)
- PPP6R3 (protein phosphatase 6 regulatory subunit 3)
- PTMA (prothymosin alpha)
- RHBDD1 (rhomboid domain containing 1)
- RAD21 (RAD21 cohesin complex component)
- SPAG9 (sperm associated antigen 9)
- TRIO (trio Rho guanine nucleotide exchange factor)
- DHX15 (DEAH-box helicase 15)
- ZNF207 (zinc finger protein 207)
- CMSS1 (cms1 ribosomal small subunit homolog)
- VAPA (VAMP associated protein A)

Decreased expression (100):
- TMSB10 (thymosin beta 10)
- NLGN1 (neuroligin 1)
- FTL (ferritin light chain)
- CNRIP1 (cannabinoid receptor interacting protein 1)
- RPS19 (ribosomal protein S19)
- PFN1 (profilin 1)
- HMGA2 (high mobility group AT-hook 2)
- EGR1 (early growth response 1)
- ROBO2 (roundabout guidance receptor 2)
- RPL23 (ribosomal protein L23)
- HSPB1 (heat shock protein family B (small) member 1)
- HMGA1 (high mobility group AT-hook 1)
- INTS6 (integrator complex subunit 6)
- RPL36 (ribosomal protein L36)
- RPS29 (ribosomal protein S29)
- RPL12 (ribosomal protein L12)
- CUX1 (cut like homeobox 1)
- LRRTM4 (leucine rich repeat transmembrane neuronal 4)
- RPS2 (ribosomal protein S2)
- RPL9 (ribosomal protein L9)
- GNB1 (G protein subunit beta 1)
- RPL32 (ribosomal protein L32)
- FADS2 (fatty acid desaturase 2)
- RPLP2 (ribosomal protein lateral stalk subunit P2)
- BCHE (butyrylcholinesterase)
- RPLP1 (ribosomal protein lateral stalk subunit P1)
- RPLP0 (ribosomal protein lateral stalk subunit P0)
- RPS6 (ribosomal protein S6)
- CEP112 (centrosomal protein 112)
- PIK3R3 (phosphoinositide-3-kinase regulatory subunit 3)
- RPS12 (ribosomal protein S12)
- POTEF (POTE ankyrin domain family member F)
- RPL28 (ribosomal protein L28)
- CAMK1D (calcium/calmodulin dependent protein kinase ID)
- L3MBTL4 (L3MBTL histone methyl-lysine binding protein 4)
- DNAH14 (dynein axonemal heavy chain 14)
- NABP1 (nucleic acid binding protein 1)
- RPL31 (ribosomal protein L31)
- TTC27 (tetratricopeptide repeat domain 27)
- RGS7 (regulator of G protein signaling 7)
- UBAP2 (ubiquitin associated protein 2)
- RPL34 (ribosomal protein L34)
- CSMD3 (CUB and Sushi multiple domains 3)
- ATP5F1E (ATP synthase F1 subunit epsilon)
- AUTS2 (activator of transcription and developmental regulator AUTS2)
- RPS14 (ribosomal protein S14)
- RPL26 (ribosomal protein L26)
- TUBA1B (tubulin alpha 1b)
- PCDH9 (protocadherin 9)
- RPS23 (ribosomal protein S23)
- TPT1 (tumor protein, translationally-controlled 1)
- RPS17 (ribosomal protein S17)
- SPDYA (speedy/RINGO cell cycle regulator family member A)
- VCL (vinculin)
- RPS21 (ribosomal protein S21)
- NPAS2 (neuronal PAS domain protein 2)
- HS2ST1 (heparan sulfate 2-O-sulfotransferase 1)
- DGUOK (deoxyguanosine kinase)
- RPL8 (ribosomal protein L8)
- TTC28 (tetratricopeptide repeat domain 28)
- CPNE7 (copine 7)
- NUFIP2 (nuclear FMR1 interacting protein 2)
- GBE1 (1,4-alpha-glucan branching enzyme 1)
- WASF2 (WASP family member 2)
- RPL35A (ribosomal protein L35a)
- YWHAQ (tyrosine 3-monooxygenase/tryptophan 5-monooxygenase activation protein theta)
- KSR2 (kinase suppressor of ras 2)
- RPL27 (ribosomal protein L27)
- TUBA1C (tubulin alpha 1c)
- TANC2 (tetratricopeptide repeat, ankyrin repeat and coiled-coil containing 2)
- RSU1 (Ras suppressor protein 1)
- CTNNA2 (catenin alpha 2)
- CLSPN (claspin)
- INTS4 (integrator complex subunit 4)
- PPIP5K2 (diphosphoinositol pentakisphosphate kinase 2)
- HNRNPC (heterogeneous nuclear ribonucleoprotein C)
- CREM (cAMP responsive element modulator)
- SCD (stearoyl-CoA desaturase)
- RPS13 (ribosomal protein S13)
- ZFHX4 (zinc finger homeobox 4)
- PMEPA1 (prostate transmembrane protein, androgen induced 1)
- UBE2D2 (ubiquitin conjugating enzyme E2 D2)
- ARID1A (AT-rich interaction domain 1A)
- FN1 (fibronectin 1)
- PPP1R10 (protein phosphatase 1 regulatory subunit 10)
- ARPC1B (actin related protein 2/3 complex subunit 1B)
- PRH1 (proline rich protein HaeIII subfamily 1)
- LOC102724023 (glutamine amidotransferase class 1 domain containing 3B)
- BEX3 (brain expressed X-linked 3)
- IP6K1 (inositol hexakisphosphate kinase 1)
- ROMO1 (reactive oxygen species modulator 1)
- GPX4 (glutathione peroxidase 4)
- DIAPH1 (diaphanous related formin 1)
- RPL35 (ribosomal protein L35)
- COX7C (cytochrome c oxidase subunit 7C)
- NALF1 (NALCN channel auxiliary factor 1)
- MRPL51 (mitochondrial ribosomal protein L51)
- FLNB (filamin B)
- TNRC6C (trinucleotide repeat containing adaptor 6C)
- RAD23A (RAD23 nucleotide excision repair protein A)
